Organism: Homo sapiens
Source: Harmonizome dataset LINCS L1000 CMAP CRISPR Knockout Consensus Signatures
Set type: gene perturbation
Association: gene-gene associations by differential expression of gene A following perturbation of gene B
Measurement: gene expression by L1000 assay

Increased expression (250):
DNAJA3, SLC26A3, CA12, ECI2, RXYLT1, FOXG1, TNFSF10, NEDD9, ADD3, PLK1, FIS1, KLK5, CRELD2, RNASE1, CXCL14, TYRP1, TIMM22, HTRA1, CHPT1, RNASET2, MT1G, ZNF395, EGLN3, CLCA1, SCGB2A2,
DEPP1, FBXO11, F2RL1, ANXA4, HAL, ATP9A, HSD11B2, MRPL40, ADM, AOC1, JCHAIN, PEG10, LAGE3, STK39, CAPNS1, CLDN8, SLC3A1, DAXX, ARMCX2, PRAME, GRAMD2B, PADI2, ISG15, SOX9, ALCAM,
KLF4, PITX3, SCN3A, FCGBP, NDUFB5, SHTN1, RHOC, FAM162A, DLK1, FXYD3, IFIT1, ERGIC3, AKR1C3, AMDHD2, SPRED2, ZG16, PTPRZ1, ERAP2, CAMK2N1, MT1H, H1-10, VNN1, MT1F, TMT1A, SLC26A2,
TUBB2A, MEP1A, PLPP3, EPS8, AK4, GALNT6, SELENOW, FXYD2, PRSS21, BIRC3, NT5E, LOXL2, SPINK4, NRN1, CLTB, PI3, TSC22D1, PCLO, MS4A12, TP53TG1, TFPI, PPP1R3C, FABP1, SLC2A10, HSD17B2,
LGALS2, CAPN3, DEFB1, EFHD1, TM9SF3, CALML5, HOXC10, GRB7, MT1HL1, ZFP36L2, PRSS8, IFI44L, LORICRIN, BBOX1, BCL11A, ADAMDEC1, HNMT, MT1X, GSTM3, SP110, JUP, CALML3, HINT1, DSG1, FGFR3,
LEFTY1, IFIH1, RFNG, ZNF91, GATM, PIGR, GALNT1, KCNJ16, GTF3A, OXTR, IGFBP5, DRC9, MT2A, GLUD1, PGAP3, CLMN, ARG1, SLC12A2, IFI27, PFKP, SULT1C2, MT1E, RNF128, EMX2, DSC1,
WASHC4, MRTFB, IFI35, BEX3, RPS6KA2, TMEM59, EIF2D, MVP, LY96, CLCA2, SELE, UCHL1, DYNLRB1, S100A7, PTHLH, CDKN1A, COL2A1, BAX, CDH13, DNAJC12, TIMM17B, COX7A2L, CX3CL1, IGFBP4, PPDPF,
IFI6, MYOF, ITGAE, SELENOP, KIFAP3, YIPF6, CCN6, DIRAS3, ASXL2, SLC25A11, LANCL1, ATP5F1C, TXLNA, WNT5A, ATRAID, FABP7, KRT1, NDE1, CCL20, EFNA1, SLC15A2, SLC22A5, TXNIP, MYBPC1, SAR1B,
PAPSS2, RAP2A, OPN3, DHRS7, KRT20, DNMBP, GOLPH3L, LRRC31, PLEKHA5, RPS5, OXLD1, CLDN10, LYRM4, SIRT5, KRT81, GNAQ, COMT, TIMM9, PMP2, NSA2, RAB29, TRIM22, MCTS1, ABCG1, MCCC2,
TARBP1, TFDP2, CAST, GPM6A, SOCS2, HOXB7, RPS14P3, STAP2, AUTS2, CASP7, DDIT4, KRT14, ATP5PD, SPRR1B, PRKCQ, RTP4, REEP5, ALDH6A1, CYB5R1, SCRG1, TCTN3, SH3TC1, BAMBI, LRRC19, CXCL13

Decreased expression (249):
BMP4 G0S2 CHAC1 PCP4 XPO7 RARRES2 HS2ST1 NR2F1 S100A4 LTF NELL2 ASPN FBLN1 MXRA5 NUDT9 SLIT2 METRN AEBP1 DES GAS1 ADH1B KRT19 TMEM158 ALDH3A1 NEAT1
PTGIS ACSL1 CCNA2 ASS1 INHBA CACNA2D2 RARRES1 CHGB CCL4 MAGEA3 PDLIM3 PRDX2 PGC ALDH1A3 KANK2 SORBS1 AHNAK2 PTN FLNC HNRNPA2B1 SELENBP1 FEN1 KRT7 MFAP4 CES1
S100A8 INPP5A GLUL CALCA LSM5 AOC3 KCND3 OAT GPNMB SFRP4 PCNA LGR5 SNAP25 SKIC2 HNRNPM BGN FHL1 CFB NR4A2 MEIS1 ANOS1 AKR1B1 FCGR2B EIF4G1 SLC43A3
HNRNPH1 FLNA SRSF1 CYP2A6 BCHE PLCXD1 FABP4 MEIS2 EGFL6 CILP PPP4R3A SMAD7 PTGS2 APOC1 REG1A SFRP1 DNMT1 SERPING1 PLA2G2A IRS1 PRNP FGF9 ACTC1 TYMS PCLAF
ADGRL2 ZNF423 APLP2 PSCA CHD7 PAFAH1B1 TDO2 NDNF STK10 ASPH TLN1 HSD11B1 TGM2 LOXL1 SNRPD1 PLIN1 CD36 PGD SPOCK2 PCSK5 CHRDL1 LUM BAG2 CYP4B1 SMCHD1
TENT4A ITGAM MARCO PLN HSD17B6 ROR1 CYP1B1 SULF1 ATP1A2 JMJD1C CXADR RAPSN CACYBP SPON2 PNN MCOLN1 LCN2 CNTN1 SKP2 FABP5 C3 NPM3 TCERG1 CPB1 MICAL2
C7 SCG5 FILIP1L HSPB8 ARGLU1 MMP1 ANGPT1 SRF LPCAT1 PLAU PDGFRL CHI3L1 DPY19L1 SERPINF1 EEF1A2 IGF1 SFTPB TSPYL5 RABGGTB FUS SUB1 RCOR1 ASAP1 PLCB3 SYNM
RBM25 ABCB6 TNFAIP2 CCND2 ZNF532 PRKDC LYN CRISP3 KDM5D TACSTD2 HSPA9 ANP32A FMO2 RELN AOPEP PTPRC RESF1 H2AZ1 ADGRG2 DHRS2 GCLM DDX3X LMNB2 BAHCC1 TARS1
FOSB TNS1 NSMF SS18 SHMT1 ZFPM2 SLC1A3 CCT6A IRS2 DUSP5 PLAT MFAP5 SLCO1B3 STXBP2 ARID4A NIT1 RRM2 LPIN2 ALDH1A1 RAF1 ZNF331 PFKFB3 HNRNPR RTN3 ADIPOQ
JMJD6 CCL18 PKIA CRISPLD2 TAGLN ETS1 NBPF10 CCL2 ELOC PAXIP1 SLC23A2 ALAS1 ST6GAL1 CXCL8 DUSP10 ALDH3A2 ALDH1B1 PODXL FCGR2A DPT GREM1 NPTN TCIM ATP6V1B2

Set: KCNQ2
potassium channel, voltage gated KQT-like subfamily Q, member 2. The M channel is a slowly activating and deactivating potassium channel that plays a critical role in the regulation of neuronal excitability. The M channel is formed by the association of the protein encoded by this gene and a related protein encoded by the KCNQ3 gene, both integral membrane proteins. M channel currents are inhibited by M1 muscarinic acetylcholine receptors and activated by retigabine, a novel anti-convulsant drug. Defects in this gene are a cause of benign familial neonatal convulsions type 1 (BFNC), also known as epilepsy, benign neonatal type 1 (EBN1). At least five transcript variants encoding five different isoforms have been found for this gene. [provided by RefSeq, Jul 2008] (NCBI Entrez Gene Database, 3785)
Link: https://ncbi.nlm.nih.gov/gene/3785
